Organism: Homo sapiens
Source: Enrichr library LINCS L1000 Chem Pert
Set type: genes differentially expressed after treatment with a drug or compound
Resource: https://clue.io/

Up-regulated or higher (24):
DUSP7, BCL10, FGFR3, HEMK1, DBP, ADH5, GPR22, PTK2B, CDC25B, ALDH18A1, ASB4, HLTF, BHMT2, CD81, AGO2, KCND3, ARL3, HEBP1, EP300, TRPM3, ANKRA2, CLN3, JMJD6, DPP3

Down-regulated or lower (23):
ADK, BBIP1, CACNA1I, CALM1, CD7, CDC14B, CEP135, CLOCK, CTTN, CYSLTR2, DTX2, ENPP1, GRM1, HLA-DRA, IL1R1, LOX, LRP3, NPR2, NR0B1, NR0B2, SMC4, TMEM230, USP6NL

Gene set: CPC006 PC3 6H-ci 976-80.0
